Organism: Mus musculus (genes given as human orthologs)
Source: ChEA3 benchmark signatures
Content: genes that go up after a single transcription factor is knocked out, knocked down or overexpressed (GEO study)

Genes (170):
ABHD1, ADAM23, ADCK1, ADIPOQ, AGR2, ALPL, ANKRD55, AOC3, ARHGAP40, ASPN, ATP10D, ATP13A4, ATP1A4, B3GALT2, BAIAP2L1, BDKRB2, BMP2, BMP5, C1QTNF2, CCDC122, CCDC149, CCDC85A, CCL20, CCL28, CCL8,
CCNYL1, CCR1, CD177, CEMIP, CFD, CFTR, CHRDL1, CHST8, CLCA3P, CLCA4, CLDN1, CLMP, CLSTN2, CPN1, CTSE, CTTNBP2, CUEDC1, CXCL13, CYP1A1, CYP2E1, CYTL1, DAAM2, DDC, ECM2, EDA2R,
EDIL3, EGLN3, FABP1, FABP4, FBP1, FBP2, FCAMR, FGFBP1, FHL5, FLT3, GATM, GFRA2, GP2, GREB1, GUCA1A, H2BP2, HHIP, HIBADH, HK3, HS6ST3, IFT70B, IGF1, IGHG3, IGKC, IL1A,
IL33R, IL4I1, IMPDH2, INPP4B, ITIH4, KAZALD1, KCNE3, KLHL4, KLK13, LGI2, LTF, LUM, LYPD4, MACROH2A2, MBOAT2, MEST, MIR568, MMRN1, MUC5AC, MUC5B, MYH7, NAALAD2, NCR1, NDN, NOBOX,
NOS2, NPHS2, NRCAM, NRXN1, OCEL1, OCIAD2, OLFML2B, ORM1, P2RY14, P4HA3, PAMR1, PCDHB10, PCDHB18P, PCDHB9, PDE4D, PDK4, PGLYRP1, PGM5, PI15, PIGR, PLIN1, PM20D1, PPWD1, PRELID2, PTGFR,
PTPN4, RARRES1, REG3G, RETN, RNY1, ROS1, S100G, SAA3P, SAA4, SCN3A, SCN3B, SERPINB12, SFRP1, SLC7A11, SLITRK6, SMPX, SNCA, SNORD1B, SNORD38A, SNORD52, SNORD53, SNORD58B, SPTSSB, STEAP4, SV2C,
SYCP1, SYCP3, TC2N, TECRL, TFE3, TFF2, TLCD2, TLR6, TMED6, TMOD4, TNFRSF10B, TNFRSF17, TSPAN6, TUBB3, TUBB6, UPRT, USP9Y, VEPH1, VNN1, ZDHHC2

Experiment: FOSL1 KO MOUSE GSE43695 CREEDSID GENE 429 UP
